Organism: Mus musculus (genes given as human orthologs)
Source: ChEA3 benchmark signatures
Content: genes that go down after a single transcription factor is knocked out, knocked down or overexpressed (GEO study)

Genes (250):
SFMBT2 UACA NMT2 RASSF5 LCP1 BIK ACKR3 GDPD1 SYT9 EBI3 RRAS NRK AASDH EOGT EFNA1 IER3 GRAMD1A MPC1 TRIM25 SIGLEC5 TEX14 ABCA7 PTGES2 GDE1 PBK
DNER NUAK1 SGO2 FHOD1 ACTN2 SPTBN2 ATP8B1 GPAT2 TGIF2 RNF182 TAFA5 MAGEB16 RHPN2 CRISPLD2 IL17RB DACT1 TTC28 ULK1 GSTZ1 SAA3P DPPA3 GPAT3 GLIS3 MAP3K6 MGAT4B
SEPTIN4 RALGDS CTNNAL1 GPR137B ST6GALNAC2 SLC38A4 DLL3 LCLAT1 GSTM2 HK1 AK4 FAM81A CALML4 SPA17 PLEKHG5 LMO7 OPLAH HEY1 CYP1B1 LNX1 NFKBIZ GKAP1 RGS16 CXCR4 PLA2G4E
HSDL1 GLS2 CHPT1 ABTB3 CHDH ARMC2 DAP PARP12 ERBB3 ARPC1B MSC PLA1A NINJ1 AIFM3 AIF1L PHACTR3 FKBP6 ATOSA STK31 SLC25A20 BNIP3 TLE6 TST LGALS1 SYDE2
MFGE8 GNG12 GSTK1 CHST8 ENPP4 CSRNP1 CRIP2 KIT ATG16L2 CKB HMGN5 PTGS1 DDIT4 LXN FBXL12 GCM1 PECAM1 RIMS1 SLC5A10 TFAP2C CEP89 EFCAB10 IST1 PLEKHH1 GCA
VPREB1 SLC7A9 CPSF4L SLC35D3 GALK1 TMTC4 XYLB TPRN CRYZ BRPF3 RFLNA KLHL13 IRF6 B9D1 SOX15 ARHGAP42 CLDN5 TES WNK3 CLDN7 CD276 PHF13 FAM221A UNG GCH1
TTYH2 PDXP TDRKH TDRD5 GSTM1 FAM171A1 SLC30A2 PLA2G4A CALCOCO2 CTF1 BCAP29 MKX CD164L2 GJB3 S100A6 KCTD15 EPS8L2 STAG3 RBM47 TRIM47 RPS6KL1 TTC21A WWC2 CDC50B ESRP1
ACTR3B FGD1 LRRC34 CERK DMRT1 TMEM50B PCGF5 PDLIM4 FABP5 AARD UMODL1 DYNLL2 ANAPC10 HABP4 FMR1NB ITGB3 RGCC LRRC31 SLCO4C1 COTL1 IMMP2L RAB6B ICAM4 MEP1B IFFO2
RAI1 MAPK13 LONRF1 CPEB1 SLC40A1 FERMT3 KCTD17 KRCC1 SLC30A1 ADAMTS7 NCMAP LHX1 ALPL ZC3HAV1 FBP1 PLBD1 HAS3 CRIP1 DIRAS2 URGCP AURKC NKAIN4 RIMBP2 SYCE2 TMEM184B
CASTOR1 PRKCH PNKD KIF3A MPPED2 PLCG2 CFC1 PLCD1 ADAM19 ESAM GSTM3 PLEKHG2 MRS2 AMN ADGRG6 RBM46 PTH1R MBP HPGD GATA2 CLN6 DAZL PYGL TMEM231 EHHADH

Experiment: TFAP2C KO MOUSE GSE45941 CREEDSID GENE 1490 DOWN
